# GSE131887 5 V 4 DOXYCYCLINE MOUSE

Organism: Mus musculus
Source: Enrichr library RummaGEO DrugPerturbations 2025
Set type: genes differentially expressed after treatment with a drug or compound
Resource: https://rummageo.com/

Up-regulated or higher (68):
Comt, Syt4, Myt1l, Cyp51, Eprs1, Ank2, Rdx, Chd9, Idi1, Sgip1, Rnf128, Hipk3, Dnah6, Igf2r, Mtfp1, Pcsk9, Dtx1, Slc7a8, Msmo1, Pitrm1, Clic4, Nsdhl, Rab3gap1, Psat1, Sparcl1,
Slc38a6, Noct, Idh1, Hook1, Kif21a, Kif1b, Sdc3, Sqle, Wsb2, Slc25a5, Cpd, Ggta1, Lct, Enpep, Frrs1l, Iars1, Gabbr2, Agfg1, Apob, Stard4, Nolc1, Papss2, Rufy3, Mtdh, Tmtc3,
Eef1a2, Pank3, Nefh, Ttll7, Alg10, Cyb5b, Hpgds, Anks4b, Nopchap1, Jak1, Spock1, Sars1, Dhcr7, Pigk, Dnmt1, Hmgcs1, Rab3c, Sec61b

Down-regulated or lower (36):
- Akap8 (A kinase anchor protein 8)
- Ankle1 (ankyrin repeat and LEM domain containing 1)
- Atat1 (alpha tubulin acetyltransferase 1)
- Atp2a3 (ATPase, Ca++ transporting, ubiquitous)
- Bsg (basigin)
- Cacna1h (calcium channel, voltage-dependent, T type, alpha 1H subunit)
- Cdk2 (cyclin dependent kinase 2)
- Clasrp (CLK4-associating serine/arginine rich protein)
- Gip (gastric inhibitory polypeptide)
- Eml3 (echinoderm microtubule associated protein like 3)
- Enpp3 (ectonucleotide pyrophosphatase/phosphodiesterase 3)
- Fbrsl1 (fibrosin-like 1)
- Igsf8 (immunoglobulin superfamily, member 8)
- Il1r1 (interleukin 1 receptor, type I)
- Insrr (insulin receptor-related receptor)
- Insyn2b (inhibitory synaptic factor family member 2B)
- Kmt5c (lysine methyltransferase 5C)
- Knstrn (kinetochore-localized astrin/SPAG5 binding)
- Leng8 (leukocyte receptor cluster (LRC) member 8)
- Mlxipl (MLX interacting protein-like)
- Muc2 (mucin 2)
- Neil3 (nei like 3 (E. coli))
- Pidd1 (p53 induced death domain protein 1)
- Pkmyt1 (protein kinase, membrane associated tyrosine/threonine 1)
- Plekhg4 (pleckstrin homology and RhoGEF domain containing G4)
- Ptgfrn (prostaglandin F2 receptor negative regulator)
- Rfx6 (regulatory factor X, 6)
- Rps6kb2 (ribosomal protein S6 kinase B2)
- Sfi1 (Sfi1 homolog, spindle assembly associated (yeast))
- Slc25a28 (solute carrier family 25, member 28)
- Slc9a5 (solute carrier family 9 (sodium/hydrogen exchanger), member 5)
- Spaca6 (sperm acrosome associated 6)
- Ubp1 (upstream binding protein 1)
- Usp21 (ubiquitin specific peptidase 21)
- Vegfa (vascular endothelial growth factor A)
- Whr1 (winged helix repair factor 1)

Study: GSE131887
